Organism: Homo sapiens
Source: Enrichr library LINCS L1000 Chem Pert Consensus Sigs
Set type: genes differentially expressed after treatment with a drug or compound
Resource: https://maayanlab.cloud/sigcom-lincs/#/Download

Up-regulated or higher (248):
A2M ABCA8 ACOT9 ACOX1 ACTA1 ACTA2 ADH1B AKAP7 ALOX5AP ANGPT1 ANK2 ANXA5 ANXA6 APOO AREG ARG1 ARPC3 ASPN ATP5F1C AZGP1 BDH2 BEX4 BNC2 BPHL BPI
BTF3 C1R C1S C7 CAPZA2 CASQ2 CAVIN1 CCN1 CCN2 CCN5 CD59 CEACAM6 CGA CHI3L2 CHL1 CHPT1 CHRDL1 CLEC2B CLIC1 CLIC3 CLIC5 CLINT1 COCH COG5 COL14A1
COLEC12 COQ8A CPE CRCT1 CRISP3 CRYAB CTSE CTSK CXCL12 CXCL14 CXCL2 CXCL8 CYP4B1 CYTL1 DAXX DCLK1 DCN DEFA4 DEFB4A DHX15 DIRAS3 DLK1 DLX2 DPYSL3 DYNLT1
ECM1 EIF1AY ELK3 ENPP1 F2RL1 FABP4 FABP7 FAM3C FBLN5 FBXL12 FCMR FEZ1 FMO2 FN1 FRZB FXYD1 GALNT7 GAS1 GASK1B GBP2 GNAS GNG11 GNG5 GPM6B GPRC5A
GSN HACD1 HLA-DQA1 HOPX HSP90AB1 ID4 IFI27 IGF1 IKZF1 IMPDH2 INAVA ITGA6 ITGAE ITM2A IVL JCHAIN JPT1 KLF4 KLK13 KRCC1 KRT1 KRT10 KRT19 LAMA2 LAMC1
LCN2 LHFPL6 LPL LRRC17 LTBP2 LTF LYPD3 MAF MALL MAN1C1 MAP3K5 MAP7 MARCKS MEF2C MFAP4 MGP MMRN1 MORF4L1 MYH10 MYH11 NAGK NAMPT NFATC3 NID1 NRN1
NRP1 NTAN1 OAS1 OGN P2RX5 PAK1 PBX3 PCDH9 PCNA PCYOX1 PDIA3 PDLIM3 PDP1 PDZK1IP1 PEG3 PER3 PERP PI3 PIP5K1A PKIA PLBD1 PLK2 PLS3 PLSCR4 PODXL
POLR2L PPA1 PPP2CB PRDX4 PRELP PRKCH PRSS3 PSCA PTX3 RAB25 RDX REEP5 RFTN1 RGS1 RNASE3 RPS27L RPS4Y1 S100A7 S100A8 S100A9 S100P SAT1 SCGB2A2 SEC11A SEL1L3
SELENOP SERPINA3 SERPINE2 SERPING1 SFRP4 SKAP2 SLA SLC35F2 SLN SLPI SMPDL3A SP110 SPARC SPINK2 SPINK5 SRPX SSBP2 STAT3 STOM SVIL SYNPO TAGLN TCN1 TENT5A TFPI
TGFBR2 TGFBR3 THBS2 THBS4 TM4SF1 TMC5 TMEM230 TMEM9B TMOD1 TNXB TRIM29 TSC22D2 TSPAN31 TUBB TUBB2A TXNIP U2AF1 VNN1 WASHC4 YWHAB ZBTB38 ZEB1 ZFP36L1

Down-regulated or lower (246):
GCLC, HELLS, KIAA0930, VSNL1, PYROXD1, NR1H3, CPD, SF3A2, WFDC2, PNKP, NOTCH2NLA, BCR, HACD2, OTUB1, ITGA5, AGRN, ATP2B1, DPP4, INTS13, GNAL, PLPPR1, ECT2, ERBB4, HOXC6, ANO3,
SLC38A1, ALCAM, RAD51AP1, KIF14, PRKAG2, NAT1, TXNRD1, PIK3R3, UGT2B28, P2RY14, ABCC4, FBN2, EGLN3, TIMM17B, SLC30A1, FGF9, TCIRG1, ATP10D, BSG, REG3A, E2F2, GPR88, TNFSF10, BAD, LSM5,
FKBP9, SLC7A11, ARID1A, LRRC49, DKK4, PDZK1, GOLGB1, CCNO, FABP6, CIAO3, ARG2, EDEM1, FASN, UCP2, SYNDIG1, EHHADH, GDF15, CFHR5, PCDH17, CCR2, ATP2B2, DNAJC6, SEMA3F, BMP4, FADS2,
EPHB2, PUF60, FOSL2, KDELR1, KRT8, NDUFV1, EFHD2, HOXB6, MATN2, ASRGL1, AXL, ROBO1, NMU, PLA1A, KCNJ15, NANS, TNFRSF11B, MICALL2, EIF5A, CNOT3, KRT18, PCP4, RCBTB1, WASF1, SLC15A2,
KLHL24, ENPP2, CDH2, MAGEA3, KLK2, PPP1R15A, FOXE1, REX1BD, ACSL4, SNAP25, TFF3, ASS1, SEZ6L2, NBL1, CST1, ALDH4A1, ABCC5, NRGN, RAB15, HSPA6, DDIT3, TGFBI, PRKCQ, C1QTNF3, PKP2,
SHC1, NXN, PTMS, FMO3, RGS10, MT1X, LRP12, TAOK3, PAN2, PLXNA1, RTN1, RTN2, PRKCSH, AP2S1, CALB1, SMG7, PKP4, CSTA, TMEM51, STXBP6, SULF1, UBXN6, GLA, IL1R2, PTPRE,
ANKRD36, PSAT1, SLC25A1, BRD4, ADAM19, BCL2L1, CPT1A, IL15, ODAM, MPPED2, NCF2, SOCS1, ZNF467, CUX1, PAQR6, TLR4, TENM1, FADS1, LGR4, FSD1, UCHL1, PTGS2, PIR, FRY, ROR2,
ABCB1, DHRS2, TRIB3, MAGEA6, LRP4, SOX13, SLC47A1, PLOD2, CEMIP, KIF1A, RELB, PPFIA1, ETNK1, SLC25A14, GPR17, EMX2, TPBG, ACADVL, LIMS1, FADS3, GRINA, MYT1L, PLCB1, SPOCK1, CREG1,
GAD1, CACNA2D2, KHDRBS3, CALR, PTH2R, PTPRG, PLAU, TGFA, MT1G, CHN2, ENO2, MED1, ELP1, MRPS2, TSC22D1, HOXB7, NUPR1, VEGFA, ETNPPL, PDLIM4, HEY1, CCN3, TFEC, VAMP1, LGR5,
CDC42BPB, AKR1C3, SYT1, IGFBP5, CD9, SLC24A3, TXNDC9, STMN2, KCNK3, HMG20B, GLUD1, ZNF432, HIP1R, MERTK, PPP1R13B, SGPL1, IGFBP6, NTS, HSD11B1, SPP1, INPP5A

Gene set: Barasertib
